Irinotecan (hydrochloride)_C32
Homo sapiens, Harmonizome dataset Tahoe Therapeutics Tahoe 100M Perturbation Atlas

Irinotecan (hydrochloride) perturbation in C32 cell line (Tahoe Therapeutics)

Set type: drug perturbation
Association: gene-drug perturbation associations by differential expression of gene following drug perturbation
Measurement: gene expression by RNA-seq

Increased expression (100):
- VGF (VGF nerve growth factor inducible)
- LOC112694756 (uncharaterized LOC112694756)
- PPFIA4 (PPFI scaffold protein A4)
- CD109 (CD109 molecule)
- HLA-B (major histocompatibility complex, class I, B)
- HIVEP3 (HIVEP zinc finger 3)
- ESYT2 (extended synaptotagmin 2)
- EIF4H (eukaryotic translation initiation factor 4H)
- KIRREL1 (kirre like nephrin family adhesion molecule 1)
- SRRM2 (serine/arginine repetitive matrix 2)
- NAV2 (neuron navigator 2)
- PTTG1IP (PTTG1 interacting protein)
- PGK1 (phosphoglycerate kinase 1)
- NDRG1 (N-myc downstream regulated 1)
- FYN (FYN proto-oncogene, Src family tyrosine kinase)
- CDC73 (cell division cycle 73)
- ANKRD11 (ankyrin repeat domain 11)
- CHSY1 (chondroitin sulfate synthase 1)
- CD74 (CD74 molecule)
- RBM33 (RNA binding motif protein 33)
- SMAD3 (SMAD family member 3)
- KMT2C (lysine methyltransferase 2C)
- CABIN1 (calcineurin binding protein 1)
- LEF1 (lymphoid enhancer binding factor 1)
- GPC6 (glypican 6)
- PRELID2 (PRELI domain containing 2)
- RPL3 (ribosomal protein L3)
- BACE2 (beta-secretase 2)
- MIDEAS (mitotic deacetylase associated SANT domain protein)
- ZMYND8 (zinc finger MYND-type containing 8)
- NEDD4L (NEDD4 like E3 ubiquitin protein ligase)
- PLEC (plectin)
- AKAP12 (A-kinase anchoring protein 12)
- CTTNBP2 (cortactin binding protein 2)
- FBXO7 (F-box protein 7)
- RNF145 (ring finger protein 145)
- SRPK2 (SRSF protein kinase 2)
- MYH9 (myosin heavy chain 9)
- ATXN1 (ataxin 1)
- SEPTIN9 (septin 9)
- DDIT4 (DNA damage inducible transcript 4)
- TPI1 (triosephosphate isomerase 1)
- RNASE12 (ribonuclease A family member 12 (inactive))
- PTPN12 (protein tyrosine phosphatase non-receptor type 12)
- TANC1 (tetratricopeptide repeat, ankyrin repeat and coiled-coil containing 1)
- AGAP1 (ArfGAP with GTPase domain, ankyrin repeat and PH domain 1)
- HIVEP2 (HIVEP zinc finger 2)
- CENPF (centromere protein F)
- NACA (nascent polypeptide associated complex subunit alpha)
- BBX (BBX high mobility group box domain containing)
- PDE10A (phosphodiesterase 10A)
- SFTPA2 (surfactant protein A2)
- GBE1 (1,4-alpha-glucan branching enzyme 1)
- MKRN1 (makorin ring finger protein 1)
- NUMA1 (nuclear mitotic apparatus protein 1)
- EGLN1 (egl-9 family hypoxia inducible factor 1)
- POM121 (POM121 transmembrane nucleoporin)
- MED13L (mediator complex subunit 13L)
- TAGLN2 (transgelin 2)
- IGF1R (insulin like growth factor 1 receptor)
- EEF1A1 (eukaryotic translation elongation factor 1 alpha 1)
- NUCKS1 (nuclear casein kinase and cyclin dependent kinase substrate 1)
- PITPNC1 (phosphatidylinositol transfer protein cytoplasmic 1)
- TNNC1 (troponin C1, slow skeletal and cardiac type)
- CPEB2 (cytoplasmic polyadenylation element binding protein 2)
- PTPRJ (protein tyrosine phosphatase receptor type J)
- RNF213 (ring finger protein 213)
- ERO1A (endoplasmic reticulum oxidoreductase 1 alpha)
- UBR5 (ubiquitin protein ligase E3 component n-recognin 5)
- SSBP3 (single stranded DNA binding protein 3)
- BNIP3 (BCL2 interacting protein 3)
- CHCHD3 (coiled-coil-helix-coiled-coil-helix domain containing 3)
- GNPDA1 (glucosamine-6-phosphate deaminase 1)
- ARPC2 (actin related protein 2/3 complex subunit 2)
- TRIO (trio Rho guanine nucleotide exchange factor)
- TBC1D22A (TBC1 domain family member 22A)
- PDK3 (pyruvate dehydrogenase kinase 3)
- RUNX1 (RUNX family transcription factor 1)
- OGA (O-GlcNAcase)
- FOXJ3 (forkhead box J3)
- ST3GAL1 (ST3 beta-galactoside alpha-2,3-sialyltransferase 1)
- APP (amyloid beta precursor protein)
- TNFRSF19 (TNF receptor superfamily member 19)
- TPR (translocated promoter region, nuclear basket protein)
- DDX41 (DEAD-box helicase 41)
- SETD5 (SET domain containing 5)
- LUC7L2 (LUC7 like 2, pre-mRNA splicing factor)
- CD59 (CD59 molecule (CD59 blood group))
- ARFGEF3 (ARFGEF family member 3)
- CALD1 (caldesmon 1)
- VGLL4 (vestigial like family member 4)
- PRRC2C (proline rich coiled-coil 2C)
- HNRNPU (heterogeneous nuclear ribonucleoprotein U)
- ANKZF1 (ankyrin repeat and zinc finger peptidyl tRNA hydrolase 1)
- CEP250 (centrosomal protein 250)
- H1-4 (H1.4 linker histone, cluster member)
- EYA1 (EYA transcriptional coactivator and phosphatase 1)
- ZNF292 (zinc finger protein 292)
- ARPC1B (actin related protein 2/3 complex subunit 1B)
- ZNF638 (zinc finger protein 638)

Decreased expression (100):
- VIM (vimentin)
- FN1 (fibronectin 1)
- HSPA5 (heat shock protein family A (Hsp70) member 5)
- GAPDH (glyceraldehyde-3-phosphate dehydrogenase)
- UBC (ubiquitin C)
- HSP90B1 (heat shock protein 90 beta family member 1)
- SCD (stearoyl-CoA desaturase)
- IFRD1 (interferon related developmental regulator 1)
- IER3 (immediate early response 3)
- DCBLD2 (discoidin, CUB and LCCL domain containing 2)
- NPR2 (natriuretic peptide receptor 2)
- EGR1 (early growth response 1)
- SERPINE2 (serpin family E member 2)
- PHLDA1 (pleckstrin homology like domain family A member 1)
- PTGS2 (prostaglandin-endoperoxide synthase 2)
- CALU (calumenin)
- IMMP2L (inner mitochondrial membrane peptidase subunit 2)
- JUN (Jun proto-oncogene, AP-1 transcription factor subunit)
- IGFBP3 (insulin like growth factor binding protein 3)
- ARL6IP1 (ARL6 interacting reticulophagy regulator 1)
- ITPR2 (inositol 1,4,5-trisphosphate receptor type 2)
- RAB7A (RAB7A, member RAS oncogene family)
- CANX (calnexin)
- EMP1 (epithelial membrane protein 1)
- ZSWIM6 (zinc finger SWIM-type containing 6)
- NLGN1 (neuroligin 1)
- S100A6 (S100 calcium binding protein A6)
- HSP90AB1 (heat shock protein 90 alpha family class B member 1)
- RHEB (Ras homolog, mTORC1 binding)
- ARIH1 (ariadne RBR E3 ubiquitin protein ligase 1)
- HSP90AA1 (heat shock protein 90 alpha family class A member 1)
- CPED1 (cadherin like and PC-esterase domain containing 1)
- RYBP (RING1 and YY1 binding protein)
- GDF15 (growth differentiation factor 15)
- ENO1 (enolase 1)
- LOC102724023 (glutamine amidotransferase class 1 domain containing 3B)
- PNRC1 (proline rich nuclear receptor coactivator 1)
- VCL (vinculin)
- LRRC23 (leucine rich repeat containing 23)
- SEMA3A (semaphorin 3A)
- ABL2 (ABL proto-oncogene 2, non-receptor tyrosine kinase)
- TMEM123 (transmembrane protein 123)
- PNPLA8 (patatin like domain 8, phospholipase A2)
- CLIC4 (CLIC family member 4)
- SEC24A (SEC24 homolog A, COPII component)
- PABPC1 (poly(A) binding protein cytoplasmic 1)
- CALM1 (calmodulin 1)
- LMAN1 (lectin, mannose binding 1)
- FOS (Fos proto-oncogene, AP-1 transcription factor subunit)
- TMEM263 (transmembrane protein 263)
- TMTC2 (transmembrane O-mannosyltransferase targeting cadherins 2)
- VMP1 (vacuole membrane protein 1)
- DPYD (dihydropyrimidine dehydrogenase)
- FOSB (FosB proto-oncogene, AP-1 transcription factor subunit)
- TLE4 (TLE family member 4, transcriptional corepressor)
- ATF6 (activating transcription factor 6)
- BRIP1 (BRCA1 interacting DNA helicase 1)
- PCDH7 (protocadherin 7)
- KDM5B (lysine demethylase 5B)
- PCBP2 (poly(rC) binding protein 2)
- POLR2A (RNA polymerase II subunit A)
- FRMD5 (FERM domain containing 5)
- SHC4 (SHC adaptor protein 4)
- SLC9A1 (solute carrier family 9 member A1)
- ERBIN (erbb2 interacting protein)
- MYO1E (myosin IE)
- BICD1 (BICD cargo adaptor 1)
- KDM2A (lysine demethylase 2A)
- DIAPH2 (diaphanous related formin 2)
- AKAP6 (A-kinase anchoring protein 6)
- LDHA (lactate dehydrogenase A)
- INTS6 (integrator complex subunit 6)
- SETX (senataxin)
- UGP2 (UDP-glucose pyrophosphorylase 2)
- MACROD2 (mono-ADP ribosylhydrolase 2)
- CCND1 (cyclin D1)
- RCAN1 (regulator of calcineurin 1)
- EHBP1 (EH domain binding protein 1)
- FTH1 (ferritin heavy chain 1)
- MKLN1 (muskelin 1)
- SLC38A1 (solute carrier family 38 member 1)
- ZBTB10 (zinc finger and BTB domain containing 10)
- CEMIP2 (cell migration inducing hyaluronidase 2)
- PLOD3 (procollagen-lysine,2-oxoglutarate 5-dioxygenase 3)
- HBP1 (HMG-box transcription factor 1)
- AHNAK (AHNAK nucleoprotein)
- VDAC1 (voltage dependent anion channel 1)
- HNRNPC (heterogeneous nuclear ribonucleoprotein C)
- FAF1 (Fas associated factor 1)
- ARFGAP3 (ARF GTPase activating protein 3)
- BZW2 (basic leucine zipper and W2 domains 2)
- RNMT (RNA guanine-7 methyltransferase)
- STAU1 (staufen double-stranded RNA binding protein 1)
- LPP (LIM domain containing preferred translocation partner in lipoma)
- MAP1LC3B (microtubule associated protein 1 light chain 3 beta)
- UAP1 (UDP-N-acetylglucosamine pyrophosphorylase 1)
- PLA2G4A (phospholipase A2 group IVA)
- KMT2E (lysine methyltransferase 2E (inactive))
- EGLN3 (egl-9 family hypoxia inducible factor 3)
- SPDYA (speedy/RINGO cell cycle regulator family member A)
